Organism: Homo sapiens
Source: Harmonizome dataset Tahoe Therapeutics Tahoe 100M Perturbation Atlas
Set type: drug perturbation
Association: gene-drug perturbation associations by differential expression of gene following drug perturbation
Measurement: gene expression by RNA-seq

Increased expression (100):
SMOC1, MT2A, SGIP1, NR3C1, PDE10A, ADARB2, SNAP25, SLC38A2, LRRTM4, TMEM255B, BACE2, FNDC3A, SLC7A2, SVIL, N4BP2L2, UBE2QL1, MSN, MCL1, SIK2, PITPNC1, NSUN6, PDE8A, LPP, FOXK1, CDH12,
GBE1, MDGA2, DOCK5, DGKD, MT1X, EGFR, PUM3, ANKH, RPS21, ELL2, SLC4A7, PLEKHA1, MKLN1, WRN, BMERB1, LPGAT1, RERE, RALGAPA1, PHLDA1, TFPI, FTL, ANKRD36C, IVNS1ABP, ZCCHC2, MEIS2,
ABCC4, NR4A1, RICTOR, RPL35A, BCL11A, KLHL8, IMMP2L, SNX14, CCNH, WDR25, NANOS1, NFAT5, SMAD4, PCGF5, RHOQ, GIGYF2, SLC35F5, DDX60L, CTNNB1, TAF1, FAM91A1, TRPA1, FBXL17, HDAC4, RPL5,
LEMD3, CD55, RNF144A, SEC22A, AHR, EFL1, TNRC6C, RABEP1, BBS9, NR6A1, STAT3, SRBD1, ARIH1, SSH1, GPR107, YY1AP1, ANKRD27, ATP6V0E1, XRCC4, LIFR, WLS, SGMS2, FER, MSR1, RIGI

Decreased expression (100):
- IGFBP5 (insulin like growth factor binding protein 5)
- PEG10 (paternally expressed 10)
- PTMA (prothymosin alpha)
- HSPA5 (heat shock protein family A (Hsp70) member 5)
- HSP90AB1 (heat shock protein 90 alpha family class B member 1)
- HSP90AA1 (heat shock protein 90 alpha family class A member 1)
- NALF1 (NALCN channel auxiliary factor 1)
- GPC6 (glypican 6)
- MAP1B (microtubule associated protein 1B)
- SCG2 (secretogranin II)
- CHGB (chromogranin B)
- NKAIN2 (sodium/potassium transporting ATPase interacting 2)
- CALCA (calcitonin related polypeptide alpha)
- NRG1 (neuregulin 1)
- RIMS2 (regulating synaptic membrane exocytosis 2)
- KCND2 (potassium voltage-gated channel subfamily D member 2)
- HSP90B1 (heat shock protein 90 beta family member 1)
- KCNB2 (potassium voltage-gated channel subfamily B member 2)
- SYT1 (synaptotagmin 1)
- ROBO1 (roundabout guidance receptor 1)
- ACTG1 (actin gamma 1)
- ESRRG (estrogen related receptor gamma)
- TMSB4X (thymosin beta 4 X-linked)
- CACNA1A (calcium voltage-gated channel subunit alpha1 A)
- TSHZ2 (teashirt zinc finger homeobox 2)
- ENO1 (enolase 1)
- SMYD3 (SET and MYND domain containing 3)
- IGFBP2 (insulin like growth factor binding protein 2)
- HNRNPA2B1 (heterogeneous nuclear ribonucleoprotein A2/B1)
- MACF1 (microtubule actin crosslinking factor 1)
- DTNA (dystrobrevin alpha)
- RIT2 (Ras like without CAAX 2)
- PRKDC (protein kinase, DNA-activated, catalytic subunit)
- ADGRL2 (adhesion G protein-coupled receptor L2)
- H1-0 (H1.0 linker histone)
- MYCBP2 (MYC binding protein 2)
- PDIA6 (protein disulfide isomerase family A member 6)
- NFIA (nuclear factor I A)
- EPHA6 (EPH receptor A6)
- VGF (VGF nerve growth factor inducible)
- TCF12 (transcription factor 12)
- REV3L (REV3 like, DNA directed polymerase zeta catalytic subunit)
- KCTD8 (potassium channel tetramerization domain containing 8)
- HSPA9 (heat shock protein family A (Hsp70) member 9)
- KIF26B (kinesin family member 26B)
- YWHAE (tyrosine 3-monooxygenase/tryptophan 5-monooxygenase activation protein epsilon)
- NDRG1 (N-myc downstream regulated 1)
- CACNA2D1 (calcium voltage-gated channel auxiliary subunit alpha2delta 1)
- TOP2A (DNA topoisomerase II alpha)
- SYNE2 (spectrin repeat containing nuclear envelope protein 2)
- ADAR (adenosine deaminase RNA specific)
- CPE (carboxypeptidase E)
- MSI2 (musashi RNA binding protein 2)
- P4HB (prolyl 4-hydroxylase subunit beta)
- TAX1BP1 (Tax1 binding protein 1)
- GMDS (GDP-mannose 4,6-dehydratase)
- NCOR1 (nuclear receptor corepressor 1)
- CHD7 (chromodomain helicase DNA binding protein 7)
- EGLN3 (egl-9 family hypoxia inducible factor 3)
- RPL26 (ribosomal protein L26)
- ATP5F1B (ATP synthase F1 subunit beta)
- NCAM1 (neural cell adhesion molecule 1)
- CANX (calnexin)
- NELL1 (neural EGFL like 1)
- WWOX (WW domain containing oxidoreductase)
- GNAS (GNAS complex locus)
- RALYL (RALY RNA binding protein like)
- SSR2 (signal sequence receptor subunit 2)
- PDE4B (phosphodiesterase 4B)
- LINGO2 (leucine rich repeat and Ig domain containing 2)
- POTEF (POTE ankyrin domain family member F)
- CACNA1D (calcium voltage-gated channel subunit alpha1 D)
- YBX1 (Y-box binding protein 1)
- SERGEF (secretion regulating guanine nucleotide exchange factor)
- S100A9 (S100 calcium binding protein A9)
- GNG4 (G protein subunit gamma 4)
- BCL2 (BCL2 apoptosis regulator)
- CENPF (centromere protein F)
- JAM3 (junctional adhesion molecule 3)
- CCT6A (chaperonin containing TCP1 subunit 6A)
- EIF4A1 (eukaryotic translation initiation factor 4A1)
- TPM3 (tropomyosin 3)
- PAICS (phosphoribosylaminoimidazole carboxylase and phosphoribosylaminoimidazolesuccinocarboxamide synthase)
- GPC5 (glypican 5)
- MTDH (metadherin)
- RORA (RAR related orphan receptor A)
- PFN1 (profilin 1)
- UBB (ubiquitin B)
- CALR (calreticulin)
- HNRNPU (heterogeneous nuclear ribonucleoprotein U)
- SINHCAF (SIN3-HDAC complex associated factor)
- KLHL29 (kelch like family member 29)
- MKI67 (marker of proliferation Ki-67)
- HSPD1 (heat shock protein family D (Hsp60) member 1)
- YWHAZ (tyrosine 3-monooxygenase/tryptophan 5-monooxygenase activation protein zeta)
- WDR45B (WD repeat domain 45B)
- UCMA (upper zone of growth plate and cartilage matrix associated)
- SRP72 (signal recognition particle 72)
- SLC35F4 (solute carrier family 35 member F4)
- ARB2A (ARB2 cotranscriptional regulator A)

Set: Lenalidomide (hemihydrate)_SHP-77
Lenalidomide (hemihydrate) perturbation in SHP-77 cell line (Tahoe Therapeutics)
